PF-431396
Homo sapiens, Enrichr library LINCS L1000 Chem Pert Consensus Sigs

Set type: genes differentially expressed after treatment with a drug or compound
Resource: https://maayanlab.cloud/sigcom-lincs/#/Download

Up-regulated or higher (247):
HEY1, BCL2A1, VGLL4, TNIP1, FLRT3, FHL1, ABCC4, RRAD, DEFA4, PFKL, BIRC3, CFH, NTRK2, CXCL14, TOB1, THBS1, FBP1, PMEPA1, TLE1, LAMC2, PRDX2, TGFBR3, VAMP8, BAD, PLBD1,
IFIT1, LAGE3, GRAMD1C, MICALL2, SDF4, NBL1, FOXJ3, GLB1L2, FLNA, ATP1B3, IGLL1, SRGN, AKAP12, MATN2, SORBS3, BMP2, MDK, THBS4, GDF11, SPP1, NPTX2, BCAP31, CD36, BST2, NLGN4X,
GUSB, MAGED1, IER3, NELL2, ISG15, APLP1, SFRP1, HLA-F, PDGFC, BGN, SPINT2, AEBP1, P4HB, CDKN1A, EPS8L1, MMP7, COL16A1, COL9A3, EMP3, OLFM4, DLK1, VDAC1, GRIA2, TENT5A, COL14A1,
DBN1, LMNA, HLA-B, MZT2A, RAB11FIP1, A2M, NFIB, PSCA, RNF11, TFF3, FGFR3, ALCAM, PLCB3, RHOC, DHRS7, HAT1, FABP5, PDIA3, PTTG1IP, PTPRN2, METTL9, ARG2, TIPARP, PLOD2, L1CAM,
TUBA1A, QPCT, DDIT4, GPC4, PCDH9, CHST15, ROBO1, HOXC6, PDE10A, ATP6V0D1, PRR7, CYTL1, MIA, TCIRG1, CXCL8, PRAME, ABCA3, ABCB1, ARPC1B, PELI1, SOAT1, MAGEA6, CYBA, PCSK1N, STK17A,
CDC42, TPBG, EIF5A, GSTM3, HS3ST1, RAP1GAP, BMP6, MX1, SEC61A1, GLIPR1, NR2F2, CHFR, CD93, SLC6A8, MLF1, HLA-C, MAGEA3, RABEP2, CEACAM5, PNMA8A, CDH1, ATP6V0B, CA2, TACSTD2, FRZB,
FGFR1, SARAF, ANXA6, ISYNA1, CAP1, G0S2, NEFH, RBBP7, MT1F, SERPINA1, GNB2, AACS, BEX1, LAMP5, TUBB2B, EEF1A2, SFN, MAGEA1, SIDT2, KCNK3, MGLL, TFF1, LGALS3BP, PSAP, TMED3,
IFI6, HLA-DRA, GPX3, LRPAP1, HMGN3, IFI27, MAGEA4, FABP4, MFSD1, TUBB6, TIGAR, MFAP2, MGP, BTG1, PTCH1, KLF10, LYZ, S100A12, CD74, CTSE, ITM2C, CXADR, MTF2, ASCL1, MSX1,
TCN1, THAP11, TGFB1, LTBP3, HLA-DPB1, RCN1, SEZ6L2, DGAT1, ATP6AP1, SLURP1, HSD17B2, LGMN, ALDOA, ASRGL1, SOX4, KRT8, ACKR3, GRB14, AP2M1, CRIP2, SEMA6A, LAMB1, CHGB, TMEM45A, CXCL6,
ENO1, SPINK1, CYP2C18, SPINT1, JAG1, SDC2, JCHAIN, MXD4, TSPAN13, PDZK1, CLC, PXMP2, CPM, XPNPEP1, FASTKD5, CST3, GUCY1A1, GULP1, ITGB7, IL7R, RELN, SCG2

Down-regulated or lower (244):
ABCA1, ABHD4, ACOT13, ADAMTS5, ADORA2B, ALDH3A2, AMOTL2, ANGEL2, ANGPT1, ANKRA2, ANKRD17, ANKRD27, ANP32E, AP1AR, AP5M1, APEX1, API5, APTX, ARHGAP29, ARMC1, ASF1A, ASS1, ATF7IP, ATMIN, ATP2B4,
AUH, AURKA, AURKB, AVL9, BASP1, BCL2L13, BET1, BIK, BPIFA1, C1S, CACNA1A, CAMK2N1, CAPN3, CASC3, CCNA2, CCND2, CD55, CD84, CDC25B, CDC37L1, CDH18, CDK14, CDKN3, CEMIP, CEP55,
CERS2, CHMP5, CHST2, CLEC2B, COA3, CP, CREB1, CSTF3, CTSH, CUTC, CX3CR1, CXCL13, DENND4B, DET1, DHRS2, DKK1, DOK5, DUS4L, EDEM3, EFEMP1, EFHD1, EIF5, ELL2, ELMO1, EMX2,
ERBB4, ERMP1, F3, FAM216A, FAM86B1, FBXW2, FLOT1, FST, FTH1, GFAP, GIMAP5, GLUL, GNPDA1, GOLPH3L, GPR37, GPX1, GSDME, GTF2IRD1, HACD1, HAUS4, HLA-DQA1, HMGB2, HSPA2, HSPE1, HTRA2,
ICE1, IFITM2, IFITM3, IKZF1, IL21R, INTS6, IPO5, IPO7, IRS1, JADE2, KEAP1, KLHDC2, KRCC1, LETMD1, LGALS8, LRRC8D, LSM5, MAP1A, MAT2B, MBP, MED13, MEF2C, MGAT2, MID1IP1, MRPS16,
MRPS27, MRPS28, MTRR, MYB, MYC, MYLK, NDUFAF3, NEDD4, NEK7, NFAT5, NFX1, NIF3L1, NMT1, NQO2, NRN1, NUP62, NUP98, NUPR1, OARD1, OGG1, OLFML2A, OLFML2B, OPN3, OSBPL3, OXA1L,
OXTR, PAAF1, PDE4DIP, PDP1, PEA15, PEG10, PEX11B, PIP4K2B, PLAU, PLK2, POLG2, POLR2L, POPDC3, PPP1R10, PPP2R5C, PREB, PRUNE1, PSG5, PSG6, PSMG1, PSRC1, PTGDS, RABGGTB, RAD1, RAD17,
RARRES1, RASGRP1, RASGRP3, RBPMS, RFTN1, RGCC, RGS13, RIN2, RNF141, RXRA, SAV1, SCD, SENP6, SERPINB2, SERPINB9, SETDB1, SGMS1, SH3BP4, SH3GL3, SIRT3, SLC11A2, SLC16A6, SLC1A3, SLC25A11, SLC25A46,
SLC2A10, SLC48A1, SLC5A6, SLC7A11, SNAI2, SNAPC5, SOS1, SPRY1, SPTSSA, SSH1, ST6GAL1, ST6GALNAC5, STAC, STAP1, SUCLG2, SUV39H1, TAF9, TCFL5, TERF2, TEX30, TGIF1, THY1, TIMM9, TINF2, TM9SF4,
TMCO6, TMEM258, TRIP6, TSEN2, TSPAN5, TTC17, UBE3B, UBE3C, UBR2, VAMP4, WT1, ZBTB18, ZDHHC6, ZHX2, ZIC1, ZNF146, ZNF277, ZNF318, ZNF451
